LJP005 BT20 3H-torin-2-3.33
Homo sapiens, Enrichr library LINCS L1000 Chem Pert

Set type: genes differentially expressed after treatment with a drug or compound
Resource: https://clue.io/

Up-regulated or higher (32):
- ASPM (assembly factor for spindle microtubules)
- BTG1 (BTG anti-proliferation factor 1)
- CCNG2 (cyclin G2)
- CDK19 (cyclin dependent kinase 19)
- CDKN1B (cyclin dependent kinase inhibitor 1B)
- CIT (citron rho-interacting serine/threonine kinase)
- CLK4 (CDC like kinase 4)
- DHRS3 (dehydrogenase/reductase 3)
- FGB (fibrinogen beta chain)
- FGG (fibrinogen gamma chain)
- GADD45B (growth arrest and DNA damage inducible beta)
- GPNMB (glycoprotein nmb)
- H1-0 (H1.0 linker histone)
- HLA-DQA1 (major histocompatibility complex, class II, DQ alpha 1)
- HNRNPDL (heterogeneous nuclear ribonucleoprotein D like)
- HOPX (HOP homeobox)
- HSD17B11 (hydroxysteroid 17-beta dehydrogenase 11)
- IRS2 (insulin receptor substrate 2)
- KHDC4 (KH domain containing 4, pre-mRNA splicing factor)
- KIT (KIT proto-oncogene, receptor tyrosine kinase)
- LOC100499177
- MYO6 (myosin VI)
- NAV2 (neuron navigator 2)
- NRGN (neurogranin)
- PMAIP1 (phorbol-12-myristate-13-acetate-induced protein 1)
- RALBP1 (ralA binding protein 1)
- RSRP1 (arginine and serine rich protein 1)
- SPOCK1 (SPARC (osteonectin), cwcv and kazal like domains proteoglycan 1)
- TFPI (tissue factor pathway inhibitor)
- TOP2A (DNA topoisomerase II alpha)
- TSC22D3 (TSC22 domain family member 3)
- ZBTB16 (zinc finger and BTB domain containing 16)

Down-regulated or lower (31):
ASS1, CCNE2, CD24, COL6A1, EPHA2, FAM107A, FBXO11, FOSL1, HBEGF, HLA-DQA1, LTF, MAT2A, MXRA5, OLFM4, PHLDA1, PI3, PLAAT3, PNP, PRDX2, RBP1, RRS1, SDC1, SPP1, SPR, TFF3,
TFRC, THBD, TIMM8B, TNS3, XBP1, ZIC1
